Changes Livers Bmal1 Knock GSE73271 1
Mus musculus, Enrichr library RNAseq Automatic GEO Signatures Mouse

Study: GSE73271
Set type: genes differentially expressed between conditions of a GEO RNA-seq study

Up-regulated or higher (250):
1700010I14Rik, Aasdhppt, Acsm2, Adam11, Agt, Agxt, Agxt2, Ahcyl2, Aldh16a1, Aldh9a1, Alg14, Amy1, Ano10, Apof, Apoh, Arhgap18, Arhgap10, Arpc1b, Arpp19, Ass1, Atp6v0d2, Atp8b4, BC026585, Bhmt2, Bri3bp,
C2cd2, C8g, C9, Ca5b, Ccn4, Ccni, Cd164, Cd81, Cd9, Cdcp1, Cdk6, Ceacam1, Ceacam2, Cela1, Ces2e, Cetn2, Chic1, Chrm3, Cib2, Col4a5, Col5a3, Comt, Cops6, Cp, Cpq,
Cry1, Cryz, Cstb, Ctps2, Ctsl, Cyp2b10, Cyp2c29, Cyp2c55, Cyp2c68, Cyp2j6, Cyp2r1, Cyp3a59, Cyp51, Dcaf12l1, Ddit4, Defb1, Desi2, Dmgdh, Dmxl2, Dnaja4, Dynlt3, Elmo1, Entpd4, F2r, Fam131c,
Fat1, Fdft1, Fmnl2, Foxo4, Galk2, Gas7, Gfer, Ggct, Gm2a, Gm37988, GM43738, Gm7536, Grk5, Gstm1, Gstm2, Gstm3, Gstm4, Gstm6, Gstm7, Gyg1, H1f1, H3c11, H3c2, H4c4, Hapln4,
Hebp2, Hectd2, Hibadh, Hltf, Hmgcs1, Hsd3b5, Htatip2, Idi1, Itga6, Itih1, Itih2, Itih3, Itih5, Kynu, Lamp2, Lect2, Lgalsl, Lingo4, Lipc, Lmo2, Lmo4, Lonrf3, Loxl4, Lpl, Lrtm1,
Lss, Ly6e, Lyplal1, Man2a2, Gckr, Matcap1, Matcap2, Mboat1, Mcm4, Mcm6, Med12l, Metap1d, Mgat5, Micu1, Mims2, Mpeg1, Msmo1, Mtch2, Mug2, Nckap5, Ndufv3, Neb, Neu3, Npas2, Cnp,
Nt5m, Ntrk2, Oat, Osbpl11, Ostm1, Paics, Pde7b, Pdp1, Pgam1, Pgap2, Phospho1, Pik3r3, Pla1a, Plekha1, Plekhb2, Plg, Pls1, Plscr2, Polb, Ppm1h, Prkca, Prkdc, Prob1, Proser2, Psmg2,
Pxmp4, Pyroxd2, Raet1d, Rarres1, Rmdn2, Rnf149, Rorc, Rpa1, Rpl10a, Rpl14, Rpl18a, Rpl22l1, Rpl23a, Rpl28, Rpl35rt, Rpl36a, Rpl4, Rps12-ps3, Rps15, Rps26, Rps7-ps3, Rpusd3, Scamp5, Scd2, Sdc2,
Sdr9c7, Serpina12, Serpina1c, Spp1, Sgsm2, Shisa5, Siae, Sil1, Slc13a3, Slc17a1, Slc1a4, Slc25a15, Slc34a2, Slc39a11, Slc44a3, Slc67a1, Slco1a4, Smagp, Smo, Spata24, Spats2, Spring1, Sqle, Src, Srgap3,
Stom, Stx7, Stxbp3, Sub1, Tafa5, Tc2n, Thnsl2, Tmem218, Tmem62, Tmem64, Tmprss2, Tmprss6, Top1mt, Tprg1l, Trappc6a, Trim44, Trmt9b, Tuba8, Tusc3, Vtcn1, Washc2, Wdr41, Zcwpw1, Zfp622, Zfp839

Down-regulated or lower (250):
4930523C07Rik, 5031439G07Rik, Abhd6, AC152063.15, Acaa1a, Acaa1b, Acaa2, Acads, Aco1, Acot1, Acox1, Acsf2, Acsm5, Adarb1, Adrb3, Afmid, Ahcy, Ak4, Alas2, Alb, Aldh2, Aldh3a2, Ank3, Anpep, Aplp2,
Apom, Aqp4, Arhgap21, Arhgef16, Arsa, As3mt, Atp9a, AU040320, Bkgd, Blvrb, Bmf, C1s1, C2, Ca3, Caln1, Cd276, Cdhr5, Cebpa, Cep162, Cers6, Ces1b, Ces1d, Ces1e, Ces1f, Ces1g,
Cfb, Chchd10, Chd3, Chdh, Chpt1, Clcn2, Clec2h, Cmbl, Cnot12, Col27a1, Cpsf4l, Csrp2, Ctif, Cxcl12, Cyp2a5, Cyp2d26, Cyp2d37-ps, Cyp2d40, Cyp2d41-ps, Cyp3a13, Cyp4a10, Dhrs4, Dhrs7, Dhx38, Dio1,
Dnajc3, Dop1b, Dsg1c, Dynll1, Eif1, Emp2, Epas1, Epha1, Ephx2, Esr1, Fabp1, Fads2, Fam107b, Fam20c, Fcgrt, Fgf1, Fitm1, Gab1, Gabbr2, Gadd45a, Galk1, Gapdhrt, Gas6, Gjb2, Glyat,
Gm13340, Gm29216, Gm4956, Gm8941, Gm9978, Gna12, Golm2, Gpat3, Grpel2, Gsta1, Gsta2, Gsta3, Gsta4, H2-K1, H2-Q7, Hagh, Hao1, Helb, Hmgn5, Hs3st3b1, Hsd11b1, Hsd17b11, Hsd17b4, Hspb1, Idh2,
Il17rb, Il1rap, Inmt, Ipmk, Jade1, Klhdc7a, Kyat1, Lama3, Lima1, Lpgat1, Lrp4, Lrp6, Man1a, Map1lc3a, Met, Mgll, Mgst3, Mn1, Mpc1-ps, mt-Co1, mt-Co3, Mup-ps16, Mup13, Mup14, Mup16,
Mup17, Mup19, Mup9, Myo18a, Nab1, Naip2, Nat8, Nat8f5, Nfkbiz, Nlrc5, Nr1d1, Nrp2, Nxpe2, Odad3, Oplah, Paqr7, Pcp4l1, Pctp, Pdia5, Pdilt, Pdxk, Peli2, Perp, Pex6, Pgap1,
Pla2g6, Plce1, Plekha7, Pltp, Ppara, Pparg, Ppl, Ppp1r1b, Prg4, Prnp, Prodh2, Prxl2b, Rab3d, Rap2a, Rbl2, Rcan2, Rdh9, Retsat, Rnf186, Rogdi, S1pr5, Saa4, Sardh, Selenop, Serpina6,
Serpinb8, Serpine2, Slc10a2, Slc12a7, Slc16a5, Slc16a7, Slc22a23, Slc22a26, Gda, Slc25a20, Slc25a33, Slc2a5, Slc47a1, Slco1a1, Smyd1, Sod1, Sorbs1, Spatc1l, Spry4, Spsb4, Sptbn2, Stap2, Steap2, Suclg2, Sult1a1,
Susd1, Syne3, Syne4, Sytl1, Tbc1d30, Tcea3, Tcirg1, Tff3, Tgm1, Tlr5, Tmed2b, Tmem120a, Tmem98, Tns2, Ugcg, Ugt1a1, Ugt1a10, Ugt1a9, Upp1, Vnn1, Vwa8, Wdr73, Wfdc2, Zfp982, Zyx
